Organism: Homo sapiens
Source: Enrichr library FANTOM6 lncRNA KD DEGs
Set type: genes differentially expressed after knockdown, knockout, mutation or overexpression of the named gene
Resource: https://fantom.gsc.riken.jp/6/

Up-regulated or higher (118):
RNU5E-6P, TWF2-DT, LOC101927727, SPEN-AS1, KIF13B, NRG1, TEX29, SNORD83A, FBN1-DT, SIGLEC15, H2AC25, PDCD1LG2, TMPO-AS1, ARHGEF39, TNFRSF6B, FGF14-AS2, LINC00886, LINC01776, KRT80, LOC105373383, STXBP5-AS1, ZNF438, URB1-DT, IL7R, CXCL5,
AGAP11, TMEM154, NDP, NKAPL, LINC00840, COL10A1, FBXO48, ZNF682, FAABTP, COLEC10, SCOC-AS1, LY6K, RPL13AP20, RPS6P1, IL31RA, RPL7AP6, WASL-DT, INSC, GMFG, SRGN, PIK3IP1-DT, APCDD1L-DT, CD163L1, CXCL2, ZNF681,
DGKG, SNHG25, HPDL, LAMB3, GPR68, MYPN, CAVIN2, NEXN-AS1, BHMT2, BNC1, C11orf71, MYOSLID, AOX1, ROBO4, LINC01812, RNU5E-4P, MLLT11, SNORD104, ZNF185, ZMYM1, LPXN, ADIRF, LASTR, LRP8-DT, C10orf55,
LINC00517, ECSCR, C10orf88B, TXNRD2, TFPI, EPHA2, FAM107A, LINC02535, MANCR, ZNF365, CAMK1G, EVI2A, CXCL6, CCNI, ARHGDIB, MYEF2, TRIM6, SNORA38, NRXN2, THAP7-AS1, LINC02104, PLEK2, PSCA, P2RX6, MAFB,
TDRKH, C2orf74-DT, EVI2B, RNU6-450P, ANXA2R-AS1, HERPUD2-AS1, SEC61G-DT, PLAU, ADAMTS7P4, TRIM55, C16orf95-DT, CATSPER1, H2BC19P, MMRN2, LOC642484, NKX2-6, ZNF175, NAV3

Down-regulated or lower (127):
- C1orf198 (chromosome 1 open reading frame 198)
- KCNJ2 (potassium inwardly rectifying channel subfamily J member 2)
- ACADSB (acyl-CoA dehydrogenase short/branched chain)
- SCUBE2 (signal peptide, CUB domain and EGF like domain containing 2)
- USP25 (ubiquitin specific peptidase 25)
- PRR16 (proline rich 16)
- FRAS1 (Fraser extracellular matrix complex subunit 1)
- SYT14 (synaptotagmin 14)
- CBX5 (chromobox 5)
- SNX13 (sorting nexin 13)
- HECTD2 (HECT domain E3 ubiquitin protein ligase 2)
- IGFBP2 (insulin like growth factor binding protein 2)
- ADGRD1 (adhesion G protein-coupled receptor D1)
- SLC7A8 (solute carrier family 7 member 8)
- ABHD14A (abhydrolase domain containing 14A)
- WDR44 (WD repeat domain 44)
- IFIT2 (interferon induced protein with tetratricopeptide repeats 2)
- SOX6 (SRY-box transcription factor 6)
- ATR (ATR checkpoint kinase)
- MVB12B (multivesicular body subunit 12B)
- CHD1L (chromodomain helicase DNA binding protein 1 like)
- WFDC1 (WAP four-disulfide core domain 1)
- GAL3ST4 (galactose-3-O-sulfotransferase 4)
- NFIA (nuclear factor I A)
- CDYL2 (chromodomain Y like 2)
- KRTAP1-5 (keratin associated protein 1-5)
- LGALS3 (galectin 3)
- THBS2 (thrombospondin 2)
- NUPR1 (nuclear protein 1, transcriptional regulator)
- SNCA (synuclein alpha)
- RNASE4 (ribonuclease A family member 4)
- PCDH10 (protocadherin 10)
- ANGPTL2 (angiopoietin like 2)
- AGO2 (argonaute RISC catalytic component 2)
- NFIL3 (nuclear factor, interleukin 3 regulated)
- MAP2K1 (mitogen-activated protein kinase kinase 1)
- RALGPS2 (Ral GEF with PH domain and SH3 binding motif 2)
- MN1 (MN1 proto-oncogene, transcriptional regulator)
- E2F4 (E2F transcription factor 4)
- AGFG1 (ArfGAP with FG repeats 1)
- GMDS-DT (GMDS divergent transcript)
- PODNL1 (podocan like 1)
- ZDHHC21 (zDHHC palmitoyltransferase 21)
- PON2 (paraoxonase 2)
- EFNA5 (ephrin A5)
- TRNP1 (TMF1 regulated nuclear protein 1)
- DIXDC1 (DIX domain containing 1)
- FBLN5 (fibulin 5)
- NDC1 (NDC1 transmembrane nucleoporin)
- PAM (peptidylglycine alpha-amidating monooxygenase)
- GK (glycerol kinase)
- NIPAL2 (NIPA like domain containing 2)
- DNAJC13 (DnaJ heat shock protein family (Hsp40) member C13)
- NUP160 (nucleoporin 160)
- COL14A1 (collagen type XIV alpha 1 chain)
- PIGBOS1 (PIGB opposite strand 1)
- KCTD15 (potassium channel tetramerization domain containing 15)
- GRIA3 (glutamate ionotropic receptor AMPA type subunit 3)
- DMKN (dermokine)
- ITGB8 (integrin subunit beta 8)
- ANG (angiogenin)
- IGFBP7-AS1 (IGFBP7 antisense RNA 1)
- DSEL (dermatan sulfate epimerase like)
- MIPEP (mitochondrial intermediate peptidase)
- RHOBTB1 (Rho related BTB domain containing 1)
- RGCC (regulator of cell cycle)
- SCFD2 (sec1 family domain containing 2)
- HDAC5 (histone deacetylase 5)
- AXIN2 (axin 2)
- FAM241A (family with sequence similarity 241 member A)
- BACE2 (beta-secretase 2)
- RSPO3 (R-spondin 3)
- GALNT5 (polypeptide N-acetylgalactosaminyltransferase 5)
- TTC28-AS1 (TTC28 antisense RNA 1)
- HMCN1 (hemicentin 1)
- CEP83 (centrosomal protein 83)
- RHOQ (ras homolog family member Q)
- FBN2 (fibrillin 2)
- MID2 (midline 2)
- HSPB7 (heat shock protein family B (small) member 7)
- RASSF2 (Ras association domain family member 2)
- UBAC2 (UBA domain containing 2)
- AP3S1 (adaptor related protein complex 3 subunit sigma 1)
- CAMKMT (calmodulin-lysine N-methyltransferase)
- PDHA1 (pyruvate dehydrogenase E1 subunit alpha 1)
- TMEM168 (transmembrane protein 168)
- TPMT (thiopurine S-methyltransferase)
- LBH (LBH regulator of Wnt signaling pathway)
- DDIT4 (DNA damage inducible transcript 4)
- SEMA6A (semaphorin 6A)
- MORC4 (MORC family CW-type zinc finger 4)
- STAT1 (signal transducer and activator of transcription 1)
- ULK2 (unc-51 like autophagy activating kinase 2)
- MSC (musculin)
- KIAA1191 (KIAA1191)
- COXFA4L2 (cytochrome c oxidase hypoxia associated subunit FA4L2)
- EHMT1 (euchromatic histone lysine methyltransferase 1)
- PRRX1 (paired related homeobox 1)
- JAG1 (jagged canonical Notch ligand 1)
- RASA1 (RAS p21 protein activator 1)
- PODN (podocan)
- KRT19 (keratin 19)
- RIPOR2 (RHO family interacting cell polarization regulator 2)
- ADAMTS9-AS2 (ADAMTS9 antisense RNA 2)
- FAM43A (family with sequence similarity 43 member A)
- LIMA1 (LIM domain and actin binding 1)
- SEPTIN6 (septin 6)
- DUSP15 (dual specificity phosphatase 15)
- TCF21 (transcription factor 21)
- FAT4 (FAT atypical cadherin 4)
- LCMT1 (leucine carboxyl methyltransferase 1)
- C9 (complement C9)
- TMOD3 (tropomodulin 3)
- ACE (angiotensin I converting enzyme)
- EDIL3 (EGF like and discoidin domains 3)
- SOCS2 (suppressor of cytokine signaling 2)
- TMEM200B (transmembrane protein 200B)
- MXI1 (MAX interactor 1, dimerization protein)
- DTD1 (D-aminoacyl-tRNA deacylase 1)
- MTURN (maturin, neural progenitor differentiation regulator homolog)
- CRABP2 (cellular retinoic acid binding protein 2)
- SIL1 (SIL1 nucleotide exchange factor)
- IMMP1L (inner mitochondrial membrane peptidase subunit 1)
- MOXD1 (monooxygenase DBH like 1)
- GALC (galactosylceramidase)
- MCUB (mitochondrial calcium uniporter dominant negative subunit beta)
- DNAI3 (dynein axonemal intermediate chain 3)

Gene list: RP11-139H15.1-ASO_G0225973_AD_01-DEGs
